Gene list: Gemfibrozil-100 mg/kg in Corn Oil-Rat-Liver-3d
Species: Rattus norvegicus
Database: Enrichr library DrugMatrix
Set type: genes differentially expressed in rat or human cells and tissues after a compound
Resource: https://ntp.niehs.nih.gov/drugmatrix/

Up-regulated or higher (316):
Plpp2 Timm23 Hadh Akr7a3 Ldha Cisd1 Camk2n1 Lamtor4 Eif2s2 Xpo1 Adcy4 Ppcs Sult1a1 Gnmt Cycs Psmb7 RGD1564906 Mvd Mpc1 Use1 Adtrp Bcap31 Psma4 Cela1 Tmem150a
Cops9 Plxnd1 Erlin1 Adora1 Pah Bzw1 Rpl6 Orm1 Rsad2 Rbck1 Cyb5a Acaa2 Rps11 Atp5po C17h7orf25 Rnase4 Pxmp2 Atp5mc1 St3gal6 Gdi2 Glul C18h18orf32 Psma6 Rnls Nedd8
Gc Bkgd Npm1 Sod1 Enpp2 Slc25a20 Tacr1 Serp1 Uox Ywhah Ankrd10 Cpt1a Acox1 Cyp2c6 Tubb4b Pdia5 Etf1 Rpl32 Fabp1 Fads2 Nrep Pbld1 Cbfb Psmc2 Cyp2a2
HSD3B Lrpprc Cdh17 Hmgcr Hspa8 Psma5 Mcee Rbis Mvk Sult1e1 Akr1c3 Anp32e Ubl3 Adh4 C17h6orf62-ps1 Smpdl3a Ephx1 Pde6d Mrpl32 Chmp5 Dnmt1 Gsta2 Gstm1 Mgll Decr1
Pcbp1 Rps19 Chordc1 Stat1 Als2cl Ndufb5 Tgfa Hmgcs1 Tfrc Ndufa10l1 Ephx2 Wdr11 Pck1 Ndufs2 Fbxw5 Tmub1 Pgm1 Fads1 Fam98b Vmp1 Calm2 Ndufb8 Lactb2 Cks2 Atp5mc3
Rfx1 Tox4 Ide Cyp2c11 Vps29 Mrpl41 Pmpca Cpt2 Hprt1 Acadm PTHR1 Tmem256 Ndufaf8 Mrps11 Prdx1 Mrps16 Fkbp11 Adam15 Bola1 Pacc1 Mbl1 Fbxo21 RGD1565157 Nptxr Lamtor2
Hacl1 Usp14 Nme2 Rps6 Sod2 Abcb11 Rdh10 Mrps30 Ndufa5 Myo1b Cyp2c22 Ugt2b15 Pccb Cpq Tsku Slc22a1 Ppp2ca Mrpl53 Tbca Uqcrh Grpel1 Msmo1 Hspe1 Gclc Gpr12
Hadhb Gk Rpl23 Upb1 Trap1 Yipf1 Perp Adi1 Ttn Mgst1 Tmem97 Cib2 Spp2 Psmc1 Mrpl17 Crym Nr1h3 Dock9 Mal2 Acta2 Fabp7 Vrk3 Washc3 Map2k5 Nqo1
Pgrmc1 Dnaja2 Gclm Vdac2 Pold4 Tgfb2 Gadd45gip1 Bex3 Bckdhb UGT1A6 Cmbl Psmd6 Acadvl Atp5f1c Acadl Timm8a1 Rbbp7 Cggbp1 Mgmt Mkrn1 Ciao2a Chrng Sephs2 Copb1 Isca2
Rnf7 Apoa1 Gemin7 Mrpl16 Sdhb Cstb Rps10 Cs Aig1 Slc25a33 Ldhal1 Akr1d1 Itpa Tmem183a Rbm8a Cxcl9 Shmt2 Bzw2 Psmb3 Cyp7a1 Fasn Rdh16 St3gal5 Tmt1a Hmgn1
Cth Ccdc47 Rpsa Eif2s1 Hsd17b10 Aldh3a2 Aadac Sult1b1 Eef1b2 LOC302085 Fahd2a Cyp3a18 Gars1 Psma2 Kpnb1 Ran Txnip Cox7b Sorbs1 Pyroxd2 Adhfe1 Aldh6a1 Lamp1 Psmb2 Nudt7
Tprg1l Cyp3a23-3a1 Esd Rps8 Tram1 Ugdh Ces1c Hsbp1 Ehhadh Dhrs7 Pmvk Inmt Apeh Me1 Eif4e Timm21 Gstt3 Cidea Rab5if Asic3 Itih3 Mrps33 Akr1a1 Acat1 Snrpel1
Glyatl2 Slc26a5 Vnn1 Idi1 Rps20 Atp5f1a Tmem14c Timm13 Psme2 Depp1 Acaa1b Xdh Hdgfl2 Stmn1 Cd302 Cr1l

Down-regulated or lower (284):
Otc, Icam2, Psmd2, Pgam1, Hp, Ei24, Nsdhl, Alcam, Atp5mc2, Psmg1, Atf3, Sec11a, Ibsp, C4bpb, Itih4, Gnpnat1, Selenbp1, Tst, C3, Gne, Apoa2, Cpb2, Tmed9, Tars1, Med1,
Enpep, Pdia4, Mgat4b, Nfib, RGD1561181, Ndufb10, Mpnd, Bag3, Klkb1, Osgin1, Swi5, Helz2, Vegfa, Slc25a25, Klf9, Apcs, Rps3a, Ppp1r3c, Gck, Ca3, Egfr, C1qa, Nr1h4, Pitpnb, Pts,
Prodh2, Akr1c14, Apoc1, C9, Srsf11, Mag, Serpina10, Plpp3, Secisbp2l, Prlr, Acox2, SULT1C1, Ddx6, Cideb, Gjb1, Pigr, Ahcy, Hspa5, Tyrobp, Btbd2, Ang, Fmo5, Pdia3, Lipc, Dmgdh,
Banf1, Sigmar1, Urah, Plaat3, Cfi, Fgb, Zfp513, Arhgef7, Cdip1, Abi1, Thnsl2, Sparc, Nlgn2, Pnrc1, Fah, Bach1, Slc6a13, Klf6, Sult2a1, Zbtb7a, C2, Clp1, Rps15, Jpt2, Cavin3,
Cxcl12, Gsta3, Hmga2, Rpl29, Aspg, Slc10a1, Hrg, Azgp1, Ier2, Pgap2, Nsmaf, Hao2, Arf5, Lman1, Spcs3, Apoa5, Marchf6, LOC120101643, Acly, Serpina3n, Arap1, Serping1, Shfl, Abca8a, Rdh7,
F10, Oaf, Pon1, Crb3, Col4a1, Cyp2e1, Fos, Fbp1, Dpys, Znrf1, Nme3, Mtarc2, Adipor2, Hal, Msl2, Cxcl1, Abhd14b, Smad5, Abcc6, Rpl12, Fetub, Cnot8, Mrps5, Agt, Trim28,
G6pc1, Cdo1, Pgrmc2, Ntmt1, Glod5, Selenop, Fmo3, Sert1, CES5, Irf2bpl, Fcgrt, Plg, Tmem176a, Pttg1ip, Vtn, Zfp36l1, Unc93b1, Comt, Phb2, Slc25a45, Slc22a18, Baat, Mst1, G0s2, RT1-Da,
Dgat2, Acsl1, Unc5a, Tmed7, Abcc2, Serpind1, Hsd17b6, Reep6, Slco2b1, C1qc, Gabarap, Apoe, Eef2, Adh1c, Hpn, Emc3, Dlc1, Stat3, Clu, Stt3b, Macrod1, Lamp2, Lhpp, Mat1a, Gda,
Nr0b2, Slc39a8, Ccdc80, Grhpr, Canx, Slc38a3, Pgap6, Nupr1, Rida, Pcsk7, Zfp36, Atp2b1, Tnfrsf9, Rpl10, Rps17, Rack1, Sat2, Junb, Cdc50a, Rpl39, Pgk1, Cp, Asgr1, Alb, Serpina3m,
Wbp1l, Vkorc1, Jun, Anp32a, Rrbp1, Npc2, C1qb, Smpd1, Lcat, P4hb, Nedd4, Iah1, Btg2, Col18a1, Zeb1, Fth1, Stac3, Srrm2, Papss2, Nudt4, Cxxc5, Gbe1, Ccl6, Crat, Inpp5b,
Lrp6, F5, Abhd2, Gckr, Il33, Popdc2, Dnajc3, Rpl10a, Gadd45a, Tpcn1, Plbd2, Cyp1a2, Rarres2, Sc5d, Serpina11, Cd74, Dpyd, Srd5a1, Cd63, Pecr, Plk2, Eci3, Inhbe, Gdf15, Avpr1a,
Sgta, Adora3, Serpina3c, Napa, Copz1, Pklr, RGD1565889, Ddhd1, C4bpa
